# LJP006 PC3 24H-GSK-2126458-1.11

Organism: Homo sapiens
Source: Enrichr library LINCS L1000 Chem Pert
Set type: genes differentially expressed after treatment with a drug or compound
Resource: https://clue.io/

Up-regulated or higher (187):
GAB2, SELENOP, ANK3, ITGB5, TPM2, PNRC1, DHRS3, INPP4B, TNFRSF21, PIK3IP1, FABP4, SERINC1, PPFIBP2, PROM1, PLSCR4, SNHG32, TPD52L1, GABARAPL1, CCDC28A, KLF5, EMP1, CBLB, FN1, SLC1A1, S100P,
GCC2, COMP, PRSS23, CTSA, SAT1, DDR1, HLA-E, LETMD1, FOXO4, KRT23, SQSTM1, RGS5, FEZ2, ACTA2, AMIGO2, DOCK9, LXN, KRT18, SERPINB1, NEAT1, GLS, MVP, NOP53, YPEL5, SOX4,
TIMP3, ANXA1, BCL11A, MAFF, QPCT, ETV1, HBP1, AGR2, CDKN1B, GULP1, KCNN4, LGALS3, PBXIP1, HOPX, ERBB2, ACTG2, NET1, NUDCD3, TMEM59, CTSH, SPINK1, SLC38A2, MTMR11, LGALS8, FBN1,
SULF1, CST4, YBX3, RARRES1, NT5E, HLA-DPA1, CITED2, CD55, ST6GALNAC2, SERINC3, AKAP9, GSN, HTATIP2, TMPRSS3, NTS, PDLIM5, TAX1BP1, NEDD9, CCN2, NBR1, TM4SF1, ERBB3, CRIP1, PPL, BSG,
BHLHE41, SH3YL1, PDGFC, TIPARP, OPTN, ATP9A, CDKN1A, MYL9, LAMB2, YIPF3, LEPROT, MAOA, CCPG1, TXNIP, N4BP2L1, TNS3, HSD17B11, DEPP1, PTGS2, ORAI3, CD59, RBKS, TSPAN31, MAP3K7CL, SPATA20,
CDH17, CCNG2, LMBRD1, SGK1, IGBP1, COL5A2, VEGFC, MAP7, LGALS4, CALCOCO1, DUSP4, THBS2, GPNMB, ABCC3, HPGD, CDK19, SLC2A10, TPP1, RNF128, KLHL24, OGT, RAPGEF2, MGP, PLAAT3, PDGFD,
CDKN1C, CDIPT, RND3, SLC25A6, CSGALNACT1, PAN2, VAT1, H2AC6, IRS2, IGF2BP3, XYLT1, MFGE8, CDKN2A, PLCB4, RBM47, CST1, APOD, TFF1, TFPI, ADGRG6, PERP, SLC4A4, LRP10, IGFBP7, N4BP2L2,
ADAM28, PIK3C2B, IDS, PDK4, ASMTL, SFRP4, SULT1A1, CEACAM6, EFNA1, LAMA3, EAPP, LY75

Down-regulated or lower (137):
AGPAT5, AK4, ALDOC, ASF1B, ATAD2, AURKB, BNIP3, BRCA1, C1QBP, CCNA2, CCNE2, CDC6, CDC7, CDK2, CENPU, CHEK1, CHEK2, DBF4, DBI, DDIT4, DDX39A, DONSON, DSCC1, DTL, DUT,
EBP, EIF5A, ELOVL5, ELOVL6, ENO1, EZH2, FABP5, FADS1, FAH, FANCI, FASN, FEN1, GBP1, GGCT, GINS1, GINS2, GLRX2, GMNN, H2AZ1, HAT1, HIGD1A, HMGCS1, HNRNPAB, HPRT1, HSPA14,
IDH2, IL13RA2, INSIG1, LIG1, LMNB1, LSM4, LTF, MAD2L1, MCAM, MCM10, MCM2, MCM3, MCM4, MCM5, MCM6, MCM7, MLLT11, MRTO4, MTHFD2, MYBL2, NCAPG2, NCAPH, NME1, NOLC1, NOP56,
NUP205, ODC1, OIP5, ORC6, PAICS, PARP1, PBK, PCLAF, POLE2, POLE3, POLR3K, PPIF, PRMT1, PRPS1, PSAT1, PSME3, PTN, RAB4A, RAD51, RAD51C, RAD54B, RANBP1, RFC2, RFC3, RFC4,
RFC5, RNASEH2A, RRM2, RRS1, SCARB1, SCD, SFN, SHCBP1, SKP2, SLC25A15, SNRNP25, SNRPB, SNRPD1, SORD, SQLE, SRM, SRSF7, SUB1, SUV39H1, SYNCRIP, TF, TFDP1, TFRC, TIMELESS, TIPIN,
TK1, TMPO, TRIP13, TUBB, TUBG1, TYMS, UBE2N, UCHL1, UCHL5, USP14, VRK1, ZWILCH
